Gene list: solasodine-3830
Species: Homo sapiens
Database: Harmonizome dataset CMAP Signatures of Differentially Expressed Genes for Small Molecules
Set type: small molecule perturbation
Association: gene-small molecule associations by differential expression of gene following small molecule perturbation
Measurement: gene expression by microarray

Increased expression (99):
FGF2 CPNE7 SORBS2 SP1 SNCG DOCK6 SLC66A1 BCL2L10 EPB41 SH2D1A RASAL2 PSMB9 CASP2 CBX2 ZBTB20 JADE2 CPEB3 TSC22D3 HCN4 HFE MDM2 B9D1 FADS2 RPLP2 ADAMTS7
LATS1 TM4SF4 BCL6 PTAFR CD34 NDN CILP IRF4 CEACAM3 IGHG1 ASPH GPLD1 XDH TNIK IGLL3P MFN2 EMC3 DCN LSS CUZD1 ST8SIA4 RXRB UBE3A PSG3 KLF13
GPR135 DHX34 CTNS PON1 NPR1 ERCC2 RCAN3 POM121 OSGIN2 MCAM FN1 VPS13D DAPK3 SLC9A7 NEURL1 GPR176 LAMP1 HERC4 SPTLC2 TIMP3 CASP1 C1QL1 LDB3 SERPINE1 ASAP3
KCNMA1 TCF3 VEGFA MAPRE3 SELL TBXT SLC12A3 AIPL1 ACVR1B CACNB2 KLHL22 SLC16A3 CAMSAP1 BICDL1 PAIP2B MAPK14 CPN1 GOLGA8A COL6A1 INPP4A A4GALT AKT2 KMT2A RUNX1

Decreased expression (97):
- ASIC3 (acid sensing ion channel subunit 3)
- RNF125 (ring finger protein 125)
- FGD1 (FYVE, RhoGEF and PH domain containing 1)
- CTNNB1 (catenin beta 1)
- MNX1 (motor neuron and pancreas homeobox 1)
- ARHGEF26 (Rho guanine nucleotide exchange factor 26)
- RPL13P5 (ribosomal protein L13 pseudogene 5)
- ANKH (ANKH inorganic pyrophosphate transport regulator)
- CLN6 (CLN6 transmembrane ER protein)
- CORO7 (coronin 7)
- LIME1 (Lck interacting transmembrane adaptor 1)
- ACTR8 (actin related protein 8)
- ZSCAN2 (zinc finger and SCAN domain containing 2)
- TMC5 (transmembrane channel like 5)
- CUL9 (cullin 9)
- ACADSB (acyl-CoA dehydrogenase short/branched chain)
- PACS1 (phosphofurin acidic cluster sorting protein 1)
- PCOTH (prostate and testis expressed opposite C1QTNF9B and MIPEP)
- NFKBIB (NFKB inhibitor beta)
- TEP1 (telomerase associated protein 1)
- VIPR1 (vasoactive intestinal peptide receptor 1)
- SYNGR3 (synaptogyrin 3)
- SNX15 (sorting nexin 15)
- CFAP44 (cilia and flagella associated protein 44)
- TRIM36 (tripartite motif containing 36)
- F3 (coagulation factor III, tissue factor)
- PIGN (phosphatidylinositol glycan anchor biosynthesis class N)
- GK3 (glycerol kinase 3)
- PIGZ (phosphatidylinositol glycan anchor biosynthesis class Z (Gwada blood group))
- GAMT (guanidinoacetate N-methyltransferase)
- H1-5 (H1.5 linker histone, cluster member)
- TPST2 (tyrosylprotein sulfotransferase 2)
- SLC43A1 (solute carrier family 43 member 1)
- TOP6BL (TOP6B like initiator of meiotic double strand breaks)
- STX1A (syntaxin 1A)
- CNR2 (cannabinoid receptor 2)
- DHRS3 (dehydrogenase/reductase 3)
- GPR143 (G protein-coupled receptor 143)
- HOXB2 (homeobox B2)
- METTL25B (methyltransferase like 25B)
- TRAF6 (TNF receptor associated factor 6)
- BIRC7 (baculoviral IAP repeat containing 7)
- COQ3 (coenzyme Q3, methyltransferase)
- DET1 (DET1 partner of COP1 E3 ubiquitin ligase)
- CTDP1 (CTD phosphatase 1)
- F2R (coagulation factor II thrombin receptor)
- EFNA3 (ephrin A3)
- KIAA0319L (KIAA0319 like)
- C10orf95 (chromosome 10 open reading frame 95)
- KDM5C (lysine demethylase 5C)
- CAMK1 (calcium/calmodulin dependent protein kinase I)
- MTA2 (metastasis associated 1 family member 2)
- ZMAT4 (zinc finger matrin-type 4)
- SLC12A6 (solute carrier family 12 member 6)
- FLJ22184
- PRR4 (proline rich 4)
- ARHGDIG (Rho GDP dissociation inhibitor gamma)
- POLL (DNA polymerase lambda)
- GPT (glutamic--pyruvic transaminase)
- TRDMT1 (tRNA aspartic acid methyltransferase 1)
- MALL (mal, T cell differentiation protein like)
- ZNF76 (zinc finger protein 76)
- TNFSF13 (TNF superfamily member 13)
- ANKRD36 (ankyrin repeat domain 36)
- XYLT2 (xylosyltransferase 2)
- B3GNT4 (UDP-GlcNAc:betaGal beta-1,3-N-acetylglucosaminyltransferase 4)
- MEFV (MEFV innate immunity regulator, pyrin)
- ZNF551 (zinc finger protein 551)
- CENPC (centromere protein C)
- EMID1 (EMI domain containing 1)
- RALGPS2 (Ral GEF with PH domain and SH3 binding motif 2)
- FBXL8 (F-box and leucine rich repeat protein 8)
- SCGB2A2 (secretoglobin family 2A member 2)
- LAMP3 (lysosome associated membrane protein 3)
- MAB21L4 (mab-21 like 4)
- MYO1F (myosin IF)
- KANSL1L (KAT8 regulatory NSL complex subunit 1 like)
- ZNF358 (zinc finger protein 358)
- LHX1 (LIM homeobox 1)
- C8orf44 (chromosome 8 putative open reading frame 44)
- LMNB1 (lamin B1)
- B4GALT2 (beta-1,4-galactosyltransferase 2)
- TGFBR3 (transforming growth factor beta receptor 3)
- IFNA14 (interferon alpha 14)
- FLCN (folliculin)
- H4C3 (H4 clustered histone 3)
- NUDT18 (nudix hydrolase 18)
- EGFL7 (EGF like domain multiple 7)
- LZTS3 (leucine zipper tumor suppressor family member 3)
- AMPD1 (adenosine monophosphate deaminase 1)
- CHST8 (carbohydrate sulfotransferase 8)
- FGL1 (fibrinogen like 1)
- EXD3 (exonuclease 3'-5' domain containing 3)
- IL22 (interleukin 22)
- XYLT1 (xylosyltransferase 1)
- RAB3A (RAB3A, member RAS oncogene family)
- C4BPA (complement component 4 binding protein alpha)
